Set: CPC011 VCAP 6H-indatraline-10.0
Species: Homo sapiens
Database: Enrichr library LINCS L1000 Chem Pert
Set type: genes differentially expressed after treatment with a drug or compound
Resource: https://clue.io/

Up-regulated or higher (42):
ABL1, ALMS1, APOC4, ARHGAP28, ATP2B1, ATP2B3, BATF, BNIP3, CA12, CACYBP, CBFA2T2, CFAP45, CHMP2B, CHRDL1, CIZ1, CLPX, CLTA, DLGAP1, DNAJC9, DSG2, EP400, EPRS1, EPS15, FASTKD5, GNB5,
GPR12, HBS1L, HSPG2, HTR5A, IL1R1, ITGA8, MSH6, NAXD, NOTCH1, NPEPL1, PKLR, REEP4, RPA1, RREB1, WNT7A, ZNF862, ZNF91

Down-regulated or lower (14):
AKAP13 AP3D1 ATXN7L1 BLOC1S1 CAPRIN1 CCDC144A CCL22 CDK1 CENPN COLGALT2 HEMK1 PLS1 PPP2R5D WASHC3
